Organism: Homo sapiens
Source: Harmonizome dataset Tahoe Therapeutics Tahoe 100M Perturbation Atlas
Set type: drug perturbation
Association: gene-drug perturbation associations by differential expression of gene following drug perturbation
Measurement: gene expression by RNA-seq

Increased expression (100):
- GBE1 (1,4-alpha-glucan branching enzyme 1)
- TMSB4X (thymosin beta 4 X-linked)
- TXNRD1 (thioredoxin reductase 1)
- DST (dystonin)
- MACF1 (microtubule actin crosslinking factor 1)
- RPL4 (ribosomal protein L4)
- LOXL2 (lysyl oxidase like 2)
- KCNMA1 (potassium calcium-activated channel subfamily M alpha 1)
- AHNAK (AHNAK nucleoprotein)
- TRIO (trio Rho guanine nucleotide exchange factor)
- UAP1 (UDP-N-acetylglucosamine pyrophosphorylase 1)
- PDE10A (phosphodiesterase 10A)
- MYOF (myoferlin)
- ASAP2 (ArfGAP with SH3 domain, ankyrin repeat and PH domain 2)
- CSMD3 (CUB and Sushi multiple domains 3)
- EFNA5 (ephrin A5)
- TTC3 (tetratricopeptide repeat domain 3)
- HSPA5 (heat shock protein family A (Hsp70) member 5)
- EIF3A (eukaryotic translation initiation factor 3 subunit A)
- HDLBP (high density lipoprotein binding protein)
- EEF1A1 (eukaryotic translation elongation factor 1 alpha 1)
- DENND1A (DENN domain containing 1A)
- EHBP1 (EH domain binding protein 1)
- SPTAN1 (spectrin alpha, non-erythrocytic 1)
- RAPH1 (Ras association (RalGDS/AF-6) and pleckstrin homology domains 1)
- BZW1 (basic leucine zipper and W2 domains 1)
- EIF4A2 (eukaryotic translation initiation factor 4A2)
- SAMD4A (sterile alpha motif domain containing 4A)
- ZSWIM6 (zinc finger SWIM-type containing 6)
- LRRC49 (leucine rich repeat containing 49)
- CANX (calnexin)
- EGFR (epidermal growth factor receptor)
- PYGL (glycogen phosphorylase L)
- TNS3 (tensin 3)
- AGAP1 (ArfGAP with GTPase domain, ankyrin repeat and PH domain 1)
- PPP1R15A (protein phosphatase 1 regulatory subunit 15A)
- TBC1D22A (TBC1 domain family member 22A)
- HSPA8 (heat shock protein family A (Hsp70) member 8)
- HOMER1 (homer scaffold protein 1)
- SDK1 (sidekick cell adhesion molecule 1)
- RPL37A (ribosomal protein L37a)
- GOLGA3 (golgin A3)
- NPAS2 (neuronal PAS domain protein 2)
- NPM1 (nucleophosmin 1)
- ETS1 (ETS proto-oncogene 1, transcription factor)
- SQSTM1 (sequestosome 1)
- NEK10 (NIMA related kinase 10)
- ABTB2 (ankyrin repeat and BTB domain containing 2)
- INTS6 (integrator complex subunit 6)
- HOOK2 (hook microtubule tethering protein 2)
- KRT18 (keratin 18)
- HIVEP2 (HIVEP zinc finger 2)
- CXCL8 (C-X-C motif chemokine ligand 8)
- CAPRIN2 (caprin family member 2)
- SND1 (staphylococcal nuclease and tudor domain containing 1)
- ARFGEF3 (ARFGEF family member 3)
- SERINC1 (serine incorporator 1)
- SOD2 (superoxide dismutase 2)
- ADARB1 (adenosine deaminase RNA specific B1)
- ZNF146 (zinc finger protein 146)
- DNAJC5 (DnaJ heat shock protein family (Hsp40) member C5)
- RPL3 (ribosomal protein L3)
- MNMIP1 (manchette microtubule inner protein 1)
- PGM3 (phosphoglucomutase 3)
- DDX5 (DEAD-box helicase 5)
- EIF4H (eukaryotic translation initiation factor 4H)
- RPS17 (ribosomal protein S17)
- RCAN1 (regulator of calcineurin 1)
- CLIP2 (CAP-Gly domain containing linker protein 2)
- RPL37 (ribosomal protein L37)
- EIF4G1 (eukaryotic translation initiation factor 4 gamma 1)
- SLCO1B3-SLCO1B7 (SLCO1B3-SLCO1B7 readthrough)
- KDM4C (lysine demethylase 4C)
- SLC4A7 (solute carrier family 4 member 7)
- RPL26 (ribosomal protein L26)
- MCL1 (MCL1 apoptosis regulator, BCL2 family member)
- MYH9 (myosin heavy chain 9)
- HNRNPA1 (heterogeneous nuclear ribonucleoprotein A1)
- RPL38 (ribosomal protein L38)
- ZNF841 (zinc finger protein 841)
- GOLGB1 (golgin B1)
- ASAP1 (ArfGAP with SH3 domain, ankyrin repeat and PH domain 1)
- EHBP1L1 (EH domain binding protein 1 like 1)
- PLEC (plectin)
- GPATCH2L (G-patch domain containing 2 like)
- RABGEF1 (RAB guanine nucleotide exchange factor 1)
- SKI (SKI proto-oncogene)
- ANXA1 (annexin A1)
- MGAT5 (alpha-1,6-mannosylglycoprotein 6-beta-N-acetylglucosaminyltransferase)
- LARP1B (La ribonucleoprotein 1B)
- SAFB2 (scaffold attachment factor B2)
- RPN1 (ribophorin I)
- DIP2C (DIP2 acetate--CoA ligase C (putative))
- EEF1G (eukaryotic translation elongation factor 1 gamma)
- WDR43 (WD repeat domain 43)
- PDIA5 (protein disulfide isomerase family A member 5)
- CAMTA1 (calmodulin binding transcription activator 1)
- CAVIN1 (caveolae associated protein 1)
- SLC5A3 (solute carrier family 5 member 3)
- APOLD1 (apolipoprotein L domain containing 1)

Decreased expression (100):
- GAPDH (glyceraldehyde-3-phosphate dehydrogenase)
- VIM (vimentin)
- MT2A (metallothionein 2A)
- GPRC5A (G protein-coupled receptor class C group 5 member A)
- PTMA (prothymosin alpha)
- PABPC1 (poly(A) binding protein cytoplasmic 1)
- HSP90AA1 (heat shock protein 90 alpha family class A member 1)
- NUCKS1 (nuclear casein kinase and cyclin dependent kinase substrate 1)
- FTL (ferritin light chain)
- TXNIP (thioredoxin interacting protein)
- TMSB10 (thymosin beta 10)
- SLC38A2 (solute carrier family 38 member 2)
- TOP2A (DNA topoisomerase II alpha)
- SEMA3A (semaphorin 3A)
- ERO1A (endoplasmic reticulum oxidoreductase 1 alpha)
- ADGRG6 (adhesion G protein-coupled receptor G6)
- MT1X (metallothionein 1X)
- PHLDA1 (pleckstrin homology like domain family A member 1)
- PTPN12 (protein tyrosine phosphatase non-receptor type 12)
- EIF2AK2 (eukaryotic translation initiation factor 2 alpha kinase 2)
- KMT2E (lysine methyltransferase 2E (inactive))
- MAP1LC3B (microtubule associated protein 1 light chain 3 beta)
- XPO1 (exportin 1)
- HMGA1 (high mobility group AT-hook 1)
- WARS1 (tryptophanyl-tRNA synthetase 1)
- POTEF (POTE ankyrin domain family member F)
- WSB1 (WD repeat and SOCS box containing 1)
- CD44 (CD44 molecule (IN blood group))
- SMC4 (structural maintenance of chromosomes 4)
- MT1E (metallothionein 1E)
- KLF6 (KLF transcription factor 6)
- KHDRBS1 (KH RNA binding domain containing, signal transduction associated 1)
- PCBP2 (poly(rC) binding protein 2)
- ACTG1 (actin gamma 1)
- BRWD1 (bromodomain and WD repeat domain containing 1)
- DDX60L (DExD/H-box 60 like)
- SEPTIN7 (septin 7)
- RIGI (RNA sensor RIG-I)
- DLG1 (discs large MAGUK scaffold protein 1)
- RAB7A (RAB7A, member RAS oncogene family)
- TNFRSF6B (TNF receptor superfamily member 6b)
- TPI1 (triosephosphate isomerase 1)
- SRPK2 (SRSF protein kinase 2)
- SERPINE1 (serpin family E member 1)
- KMT2C (lysine methyltransferase 2C)
- SMURF1 (SMAD specific E3 ubiquitin protein ligase 1)
- JMJD1C (jumonji domain containing 1C)
- FMNL2 (formin like 2)
- PRRC2C (proline rich coiled-coil 2C)
- SERPINA3 (serpin family A member 3)
- GCLM (glutamate-cysteine ligase modifier subunit)
- NCOR1 (nuclear receptor corepressor 1)
- TOP1 (DNA topoisomerase I)
- PFN1 (profilin 1)
- PDIA3 (protein disulfide isomerase family A member 3)
- RPS6 (ribosomal protein S6)
- NPEPPS (aminopeptidase puromycin sensitive)
- FOSL1 (FOS like 1, AP-1 transcription factor subunit)
- SMURF2 (SMAD specific E3 ubiquitin protein ligase 2)
- ARL6IP1 (ARL6 interacting reticulophagy regulator 1)
- CENPF (centromere protein F)
- PHIP (PHIP subunit of CUL4-Ring ligase complex)
- PKM (pyruvate kinase M1/2)
- MARK3 (microtubule affinity regulating kinase 3)
- ADAR (adenosine deaminase RNA specific)
- IFITM1 (interferon induced transmembrane protein 1)
- BIRC6 (baculoviral IAP repeat containing 6)
- H1-0 (H1.0 linker histone)
- PAFAH1B1 (platelet activating factor acetylhydrolase 1b regulatory subunit 1)
- ERRFI1 (ERBB receptor feedback inhibitor 1)
- EIF4A1 (eukaryotic translation initiation factor 4A1)
- IGF2BP3 (insulin like growth factor 2 mRNA binding protein 3)
- CCDC88A (coiled-coil and HOOK domain protein 88A)
- TBL1XR1 (TBL1X/Y related 1)
- ADAM17 (ADAM metallopeptidase domain 17)
- ARID4B (AT-rich interaction domain 4B)
- PTK2 (protein tyrosine kinase 2)
- CELF1 (CUGBP Elav-like family member 1)
- STAT1 (signal transducer and activator of transcription 1)
- WDR45B (WD repeat domain 45B)
- ZMYND8 (zinc finger MYND-type containing 8)
- MAP3K2 (mitogen-activated protein kinase kinase kinase 2)
- KCMF1 (potassium channel modulatory factor 1)
- IFIT2 (interferon induced protein with tetratricopeptide repeats 2)
- RPL35A (ribosomal protein L35a)
- PIK3C2A (phosphatidylinositol-4-phosphate 3-kinase catalytic subunit type 2 alpha)
- RLF (RLF zinc finger)
- PGAP1 (post-GPI attachment to proteins inositol deacylase 1)
- SPAG9 (sperm associated antigen 9)
- WNK1 (WNK lysine deficient protein kinase 1)
- TANC2 (tetratricopeptide repeat, ankyrin repeat and coiled-coil containing 2)
- LOC112694756 (uncharaterized LOC112694756)
- RAB27B (RAB27B, member RAS oncogene family)
- GARS1 (glycyl-tRNA synthetase 1)
- MKI67 (marker of proliferation Ki-67)
- VDAC1 (voltage dependent anion channel 1)
- AP3B1 (adaptor related protein complex 3 subunit beta 1)
- HSPA9 (heat shock protein family A (Hsp70) member 9)
- RPS23 (ribosomal protein S23)
- PTP4A2 (protein tyrosine phosphatase 4A2)

Gene list: Lucanthone_MIA PaCa-2
Lucanthone perturbation in MIA PaCa-2 cell line (Tahoe Therapeutics)
